Gene set: BRD-K62459624_T5212475_NEU_24.0_h_10.0_um
Species: Homo sapiens
Database: Harmonizome dataset LINCS L1000 CMAP Signatures of Differentially Expressed Genes for Small Molecules
Set type: small molecule perturbation
Association: gene-small molecule associations by differential expression of gene following small molecule perturbation
Measurement: gene expression by L1000 assay

Increased expression (68):
- 1060P11.3
- ASNS (asparagine synthetase (glutamine-hydrolyzing))
- BAG3 (BAG cochaperone 3)
- C6orf62 (chromosome 6 open reading frame 62)
- CANX (calnexin)
- CEBPB (CCAAT enhancer binding protein beta)
- CKS2 (CDC28 protein kinase regulatory subunit 2)
- COCH (cochlin)
- CORO1C (coronin 1C)
- CXCL8 (C-X-C motif chemokine ligand 8)
- DDX3Y (DEAD-box helicase 3 Y-linked)
- DNAJA1 (DnaJ heat shock protein family (Hsp40) member A1)
- DNAJB1 (DnaJ heat shock protein family (Hsp40) member B1)
- EFS (embryonal Fyn-associated substrate)
- EGR3 (early growth response 3)
- EIF3G (eukaryotic translation initiation factor 3 subunit G)
- EIF4EBP1 (eukaryotic translation initiation factor 4E binding protein 1)
- EIF5 (eukaryotic translation initiation factor 5)
- FAM30A (family with sequence similarity 30 member A)
- FOLR1 (folate receptor alpha)
- FTH1 (ferritin heavy chain 1)
- GDF15 (growth differentiation factor 15)
- GLUL (glutamate-ammonia ligase)
- GPX4 (glutathione peroxidase 4)
- GRN (granulin precursor)
- HMOX1 (heme oxygenase 1)
- HOMER1 (homer scaffold protein 1)
- HSP90AA1 (heat shock protein 90 alpha family class A member 1)
- HSPA1A (heat shock protein family A (Hsp70) member 1A)
- HSPA6 (heat shock protein family A (Hsp70) member 6)
- HSPA8 (heat shock protein family A (Hsp70) member 8)
- HSPB1 (heat shock protein family B (small) member 1)
- HSPB8 (heat shock protein family B (small) member 8)
- HSPD1 (heat shock protein family D (Hsp60) member 1)
- HSPE1 (heat shock protein family E (Hsp10) member 1)
- HSPH1 (heat shock protein family H (Hsp110) member 1)
- IFI30 (IFI30 lysosomal thiol reductase)
- KCTD5 (potassium channel tetramerization domain containing 5)
- MAFB (MAF bZIP transcription factor B)
- MAGED1 (MAGE family member D1)
- ME1 (malic enzyme 1)
- MRPL18 (mitochondrial ribosomal protein L18)
- MTHFD2 (methylenetetrahydrofolate dehydrogenase (NADP+ dependent) 2, methenyltetrahydrofolate cyclohydrolase)
- NEAT1 (nuclear paraspeckle assembly transcript 1)
- NEU1 (neuraminidase 1)
- NKX3-1 (NK3 homeobox 1)
- NPY (neuropeptide Y)
- NQO1 (NAD(P)H quinone dehydrogenase 1)
- PAK6 (p21 (RAC1) activated kinase 6)
- PENK (proenkephalin)
- PFKP (phosphofructokinase, platelet)
- PHGDH (phosphoglycerate dehydrogenase)
- PKD1P1 (polycystin 1, transient receptor potential channel interacting pseudogene 1)
- PSAP (prosaposin)
- RPA3 (replication protein A3)
- RPS2 (ribosomal protein S2)
- RPS4Y1 (ribosomal protein S4 Y-linked 1)
- SERPINH1 (serpin family H member 1)
- SLC39A14 (solute carrier family 39 member 14)
- SPTLC2 (serine palmitoyltransferase long chain base subunit 2)
- SQSTM1 (sequestosome 1)
- TARP (TCR gamma alternate reading frame protein)
- TNFRSF10B (TNF receptor superfamily member 10b)
- TSPAN13 (tetraspanin 13)
- TXNRD1 (thioredoxin reductase 1)
- VCAN (versican)
- XBP1 (X-box binding protein 1)
- ZNF165 (zinc finger protein 165)

Decreased expression (53):
- ADAMDEC1 (ADAM like decysin 1)
- ADGRG6 (adhesion G protein-coupled receptor G6)
- ALDOB (aldolase, fructose-bisphosphate B)
- AMIGO2 (adhesion molecule with Ig like domain 2)
- AQP1 (aquaporin 1 (Colton blood group))
- AREG (amphiregulin)
- C3 (complement C3)
- CADM1 (cell adhesion molecule 1)
- CAV1 (caveolin 1)
- CCN2 (cellular communication network factor 2)
- CDC20 (cell division cycle 20)
- CFH (complement factor H)
- CILP (cartilage intermediate layer protein)
- CISD1 (CDGSH iron sulfur domain 1)
- CLIC3 (CLIC family member 3)
- COL3A1 (collagen type III alpha 1 chain)
- COL4A5 (collagen type IV alpha 5 chain)
- COL5A2 (collagen type V alpha 2 chain)
- CPA3 (carboxypeptidase A3)
- CST6 (cystatin E/M)
- EMP1 (epithelial membrane protein 1)
- F13A1 (coagulation factor XIII A chain)
- F3 (coagulation factor III, tissue factor)
- FABP1 (fatty acid binding protein 1)
- FABP4 (fatty acid binding protein 4)
- FABP7 (fatty acid binding protein 7)
- GREM1 (gremlin 1, DAN family BMP antagonist)
- ID4 (inhibitor of DNA binding 4)
- IFITM1 (interferon induced transmembrane protein 1)
- IFITM2 (interferon induced transmembrane protein 2)
- IFITM3 (interferon induced transmembrane protein 3)
- LTBP1 (latent transforming growth factor beta binding protein 1)
- NR2F2 (nuclear receptor subfamily 2 group F member 2)
- NUP85 (nucleoporin 85)
- PCDH7 (protocadherin 7)
- PCK1 (phosphoenolpyruvate carboxykinase 1)
- PDGFD (platelet derived growth factor D)
- PLA2G15 (phospholipase A2 group XV)
- POSTN (periostin)
- SELENBP1 (selenium binding protein 1)
- SEMA3C (semaphorin 3C)
- SERPINA1 (serpin family A member 1)
- SNX7 (sorting nexin 7)
- SPON1 (spondin 1)
- SULF1 (sulfatase 1)
- TCEA2 (transcription elongation factor A2)
- TMPRSS3 (transmembrane serine protease 3)
- TNS1 (tensin 1)
- TNS3 (tensin 3)
- TOP2A (DNA topoisomerase II alpha)
- TPSB2 (tryptase beta 2)
- WWTR1 (WW domain containing transcription regulator 1)
- ZFP36L2 (ZFP36 like 2 zinc finger CCCH-type)
